# AB-96-XV75_0.1uM

Organism: Homo sapiens
Source: Harmonizome dataset NIBR DRUG-seq U2OS MoA Box Gene Expression Profiles
Set type: drug perturbation
Association: gene-drug perturbation associations by differential expression of gene following drug perturbation
Measurement: gene expression by RNA-seq

Dose=0.1uM, Dapsone (Novartis, 2955)

Increased expression (39):
- COX8A (cytochrome c oxidase subunit 8A)
- S100A2 (S100 calcium binding protein A2)
- RPL37A (ribosomal protein L37a)
- COPZ1 (coat protein complex I subunit zeta 1)
- COX5B (cytochrome c oxidase subunit 5B)
- RPL18A (ribosomal protein L18a)
- NDUFA11 (NADH:ubiquinone oxidoreductase subunit A11)
- FAU (FAU ubiquitin like and ribosomal protein S30 fusion)
- CCT7 (chaperonin containing TCP1 subunit 7)
- MFAP2 (microfibril associated protein 2)
- SIPA1L1 (signal induced proliferation associated 1 like 1)
- MLF2 (myeloid leukemia factor 2)
- S100A6 (S100 calcium binding protein A6)
- RPS15 (ribosomal protein S15)
- CISD1 (CDGSH iron sulfur domain 1)
- KRT17 (keratin 17)
- SNRPB (small nuclear ribonucleoprotein polypeptides B and B1)
- EIF5AL1 (eukaryotic translation initiation factor 5A like 1)
- RPS16 (ribosomal protein S16)
- RPL18 (ribosomal protein L18)
- FKBP1A (FKBP prolyl isomerase 1A)
- RPL35A (ribosomal protein L35a)
- NDUFB10 (NADH:ubiquinone oxidoreductase subunit B10)
- COX6B1 (cytochrome c oxidase subunit 6B1)
- SSNA1 (SS nuclear autoantigen 1)
- NDUFA3 (NADH:ubiquinone oxidoreductase subunit A3)
- VPS28 (VPS28 subunit of ESCRT-I)
- RPS27 (ribosomal protein S27)
- ROMO1 (reactive oxygen species modulator 1)
- PSMB3 (proteasome 20S subunit beta 3)
- TERT (telomerase reverse transcriptase)
- NME1 (NME/NM23 nucleoside diphosphate kinase 1)
- BAG6 (BAG cochaperone 6)
- CALR (calreticulin)
- TRIM64 (tripartite motif containing 64)
- PEX14 (peroxisomal biogenesis factor 14)
- BCL2L2-PABPN1 (BCL2L2-PABPN1 readthrough)
- MOGS (mannosyl-oligosaccharide glucosidase)
- HMGA1 (high mobility group AT-hook 1)

Decreased expression (7):
MYH10, DCUN1D5, TUBB6, RPS4X, UBAC1, GLYAT, DHRS2

Link: https://pubchem.ncbi.nlm.nih.gov/compound/2955
